flufenamic acid
Homo sapiens, DSigDB

Evidence: expression signature from Connectivity Map microarrays

Down in HL60 cells (13):
- ATP8B1 (ATPase phospholipid transporting 8B1)
- NPIPB11 (nuclear pore complex interacting protein family member B11)
- SLC35E1 (solute carrier family 35 member E1)
- NPIPB5 (nuclear pore complex interacting protein family member B5)
- GTF2H3 (general transcription factor IIH subunit 3)
- LOC613037
- GNL3L (G protein nucleolar 3 like)
- ATM (ATM serine/threonine kinase)
- NPIPB4 (nuclear pore complex interacting protein family member B4)
- ZNF160 (zinc finger protein 160)
- XRCC2 (X-ray repair cross complementing 2)
- NPIPB3 (nuclear pore complex interacting protein family member B3)
- RNF125 (ring finger protein 125)

Up in HL60 cells (3):
- RAD23B (RAD23 nucleotide excision repair protein B)
- LINC00273 (long independently transcribed non-coding RNA 273)
- SLC35E2A (solute carrier family 35 member E2A (pseudogene))
